Organism: Homo sapiens
Source: CM4AI KOLF21J CRISPRi Gene Perturbation Atlas, Harmonizome

Up-regulated genes (241):
ABCA6, ABCA8, ABCB11, ABCC6, ACE2, ACOT12, ACSM4, ADAD1, AGMAT, ALG9, ANKFY1, ANO3, APOA5, ASCL5, ATP2C2, ATP6V0D2, ATP8B2, AUNIP, AVPR1A, AVPR1B, BFSP2, BIN2, BTN1A1, C11orf87, C11orf91,
C1QTNF9, C20orf144, C5orf52, C8G, C9orf50, CABP4, CAMK2B, CAMKK2, CARD16, CARNS1, CASQ1, CATIP, CBLC, CCDC8, CCDC87, CCL27, CCN3, CD300LF, CDO1, CEACAM21, CEBPE, CFAP206, CHI3L2, CHP1, CHST1,
CLEC4F, COLQ, CPSF4L, CRHBP, CRYGB, CSAG1, CTCF, DBR1, DDX50, DHDDS, DSG1, DSG3, DUSP8, DYNLRB2, EBF2, EDC4, EN2, ENTPD8, ERICH3, ERICH6, ERO1A, EXD3, FAH, FAM124B, FCRL5,
FER1L6, FGF17, FGF3, FGL2, FKBP1C, FKBP3, FNIP1, FPR2, FZD1, GATA2, GEMIN5, GFRAL, GLP2R, GNA15, GOLGA6B, GOLGA8M, GOLGA8O, GPBAR1, GPR12, GPR155, GPR50, GPR61, GREP1, GRP, GUCY1A1,
GUK1, GULP1, H2AL3, HELT, HOXC13, HYAL3, IFNL3, IL17RB, ISG20L2, ITK, KCNA1, KCNA2, KCNJ5, KCNT1, KHDC1L, KRT80, LILRA6, LOC102723564, LOC124902436, LRG1, LRIT2, LRRC43, LRRC74B, MAPKAP1, METRN,
MFNG, MGAT2, MMP12, MORC1, MRPL53, MS4A5, MT1A, MUC22, MYEOV, MYNN, MYOCOS, NATD1, NFKBIE, NHLH2, NLRP6, NLRP7, NR5A1, NTSR2, OCRL, OR1R1, OR2D3, OR2L5, OR52P1, OR5A1, OR5H2,
PAFAH1B2, PATE2, PCDHGA7, PCDHGB2, PCOLCE2, PECAM1, PFKFB1, PGAM2, PGM3, PKD2L1, PLGLB1, PLOD1, PLPP4, PLPP6, PNLIPRP2, POLQ, POMP, PRELP, PRRX1, PSMA8, PTGS2, PTPN22, PTPRH, QRSL1, RAB7B,
RASAL3, RCVRN, REM2, RESP18, RGCC, RHAG, RHOJ, RIIAD1, SCNN1B, SEPTIN10, SEPTIN8, SERPINA10, SERPINC1, SFTPB, SFTPC, SLC4A1, SLC5A1, SLC6A12, SLITRK1, SOCS3, SOWAHB, SOX13, SPACA5, SPATA25, SPATA31G1,
SPEM1, SPEM2, SPINK6, SPTSSA, SRL, SRP68, SRPX2, ST6GALNAC2, STARD4, SUN3, SYT2, SYT9, TAS2R5, TEKTL1, TFB1M, THSD1, TMEM151A, TMEM270, TMEM86A, TMPRSS3, TNFSF15, TPR, TPSD1, TSGA13, TSPAN32,
TUBB8B, TWIST1, TXNDC2, UBE2N, UHRF1, USP26, VSX2, WNT10B, WNT8B, XPO5, ZAR1, ZBED8, ZCCHC12, ZIC4, ZNF426, ZNF648

Silenced gene: CSNK1A1L
